Organism: Mus musculus
Source: KEA3, kinase perturbations GEO library
Content: genes that change after a single kinase is perturbed (GEO study)

Genes (269):
1200015M12Rik, 1700097N02Rik, 3930401B19Rik, Abcb1a, Abcb1b, Ablim1, Acaa2, Acadvl, Acot13, Acot5, Acss1, Actn2, Ada, Adcy7, Adnp, AI504432, Aim2, Alyref2, Anapc11, Anp32a, Anxa11, Apmap, Arhgef1, Arl8a, Asb4,
Atp8a2, B4galt1, Btg1, Btg2, Cacna1c, Cacnb3, Capn5, Carhsp1, Casp3, Casp8, Cby1, Ccng2, Ccr9, Cd28, Cd53, Celf2, Cerk, Chd7, Cmip, Cnot2, Cnot8, Cnp, Cpt1a, Crip1, Csrp1,
Cst7, Ctla4, Ctse, Cyb5a, Cyba, Dgka, Dnajb4, Dntt, Dok2, Dppa2, Dusp1, Dusp10, E430024C06RIK, Eci2, Eif4e3, Elf1, Endou, Epb41, Eps8, Epsti1, Erdr1x, Esm1, Esyt1, F13a1, Fbln1,
Fbxl12, Fermt3, Frat2, Frg1, Fyb1, Gata3, Gbp8, Glrx, Taf9-ps, Gm15498, Gm9706, Gmfg, Gnb4, Gpam, Gpc1, Gpsm1, Gpsm3, Gramd4, Greb1, Gstp1, Gypc, Gzma, H1f10, H1f2, H2-T22,
H2ac25, H2ax, H2az2, H2bc27, H2bc4, H4c1, H4c3, Hacd2, Hcls1, Hcst, Hemgn, Hes1, Hmgcs2, Hnrnph1, Hnrnph3, Hs6st1, Id2, Ifi47, Ifit1, Ift80, Igfbpl1, Il12rb1, Irf8, Isg15, Itk,
Itm2a, Itm2c, Kcna3, Kcnmb4, Lamp2, Lclat1, Lgals7, Lgals9, Lime1, Lims2, Lin7c, Lipg, LOC676708, Lpxn, Lztfl1, Macrod1, Man1a, Mapre2, Marcksl1, Mcub, Msra, Mta3, Mxd4, Myl10, Naip5,
Naip6, Naxd, Ndst2, Neat1, Nin, Npepps, Nr3c1, Nr4a1, Nsg2, Oasl1, Oaz2, Paip2, Patz1, Pdcd4, Pdlim2, Pglyrp2, Pik3c2a, Pitpnm1, Pkig, Pld3, Plekha2, Plin2, Plin3, Plpp3, Pmepa1,
Pnpla7, Pou2af1, Ppm1m, Ppp4c, Prim2, Prkar1a, Prkca, Prkcb, Prkcq, Prkd3, Psmb10, Psmb8, Psme2, Ptk2b, Ptpn18, Ptpn22, Ptpre, Ptprf, Rab20, Rasa3, Rbpms2, Rcsd1, Rdh10, Rgcc, Rgs2,
Rhoh, Rnf130, Rps6ka1, Rps6kc1, Rras2, Sap30l, Scel, Sdc1, Sell, Selplg, Sesn3, Sh2d1a, Sh2d2a, Sh3kbp1, Sidt2, Sla2, Slamf6, Slc22a3, Slc25a20, Slc35d1, Slc66a3, Smyd2, Sp100, Spats2l, Spint2,
Spo11, Srgn, Ssbp4, Sstr2, St8sia1, St8sia4, Stap1, Syt13, Sytl3, Tasp1, Tceal1, Tceal9, Tex2, Tktl1, Tmed5, Tmem229b, Tnfaip8, Tpst2, Tcra, Trat1, Trib2, Trim30a, Trp53inp1, Trpv2, Tspan13,
Tspan9, Tspyl4, Tubb2a-ps2, Tubb2b, Txlng, Ube2d1, Ubiad1, Vrk1, Wdtc1, Wif1, Yaf2, Yipf5, Zbp1, Zdhhc14, Zfp53, Zfp61, Zkscan3, Zmynd8, Zfp326

Set: PRKACA KO MOUSE GSE2413 SAMPLE 937
